Organism: Homo sapiens
Source: Harmonizome dataset LINCS L1000 CMAP CRISPR Knockout Consensus Signatures
Set type: gene perturbation
Association: gene-gene associations by differential expression of gene A following perturbation of gene B
Measurement: gene expression by L1000 assay

Increased expression (250):
NTS, LYZ, NUSAP1, PIN1, NPR3, LDOC1, FHL1, ID4, PCNA, RANBP1, FGFR3, MMP9, SERPINI1, EIF5A, MGAM, GINS1, DCXR, CLC, CST3, KIF20A, AK4, NETO2, SUB1, PLOD2, RPS4Y1,
SPINT2, HMGB3, ENC1, NEK2, SLC4A4, MNAT1, CETN2, MYBL1, PUF60, TCEAL1, GNG10, TMSB15A, MT1X, OLFM4, ALCAM, LSM2, TYMS, TBL1XR1, CLU, DLGAP5, PCLAF, TNNT1, NANOG, HMGN4, HNRNPL,
ARL6IP1, RPS5, DUT, SLC17A3, PLN, NFE2L2, HBD, OIP5, CENPX, CNN3, IARS2, F3, RFC5, POLE3, MAD2L1, SLC25A14, RCN2, DEFA5, PLPP3, GSAP, HHEX, ITGA7, SUV39H1, NFIB, FABP7,
VBP1, SLC27A2, CRLF1, RPA3, ITGB3BP, BIRC5, EREG, PXMP2, SCRG1, HADHA, CCNA2, IGFBP5, NLGN1, ATP1A2, MTCL1, CSF2RB, CCK, MS4A3, NPM3, DEFA4, HS3ST1, FOXG1, KIF11, ACE2, CNN1,
PBX1, TSPOAP1, SRGN, PACSIN3, NNMT, THAP11, ABCC4, GINS2, AMD1, EFEMP1, DPY19L1, PRG2, GLUD1, HSD11B1, AGL, ACTG2, ANKMY2, NIPSNAP2, LGR4, RNASE2, MT1F, HMGB2, GFAP, TFPI, PWP1,
AURKA, VOPP1, AMIGO2, TMT1A, TMEM38B, KCNJ16, SDC2, CASP2, H1-10, CDH2, DNAJA3, COL4A6, POGLUT2, FMO3, TSEN2, FBXO5, HPF1, CHI3L1, ASPM, CEACAM8, TNC, NPTX1, DEFA6, TIMP4, GYG1,
LARS1, CHST2, PRR7, GCAT, CYBB, SLC27A5, TMEM106B, PCP4, DBF4, TMEM47, SNRNP40, DCK, PRIM1, HAUS7, NUP37, AKR7A2, HELLS, HEY2, APOB, UFL1, CSGALNACT1, KRT23, RRM2, CSRP1, PTTG1,
TOMM22, IMPA2, LMNB2, NUTF2, SMAD6, SLC37A4, CEP55, RSL24D1, GUCY1B1, CRYM, SH3BGRL, PHLDA1, PSRC1, PDGFC, DDHD2, PRUNE2, SOX9, AKAP7, ASF1B, ALDH1B1, PSPH, BACE2, GMDS, PCCA, CKS2,
CD58, ASH2L, UBE2N, MRTFB, H2AX, KHK, LY6H, MCM6, LOXL2, MPPED2, CDKN2C, HDHD5, PRPS1, CDC42, BANK1, EFNB2, DKC1, CCDC92, FAM111A, ESR1, ERLIN2, LMNB1, TARDBP, TENT5C, PLK1,
NDUFS7, MMP12, AKAP1, ACTC1, CPA3, PSME1, HDDC2, KIF15, CD200, LBR, APOA1, PSMA2, RBM34, CA9, KCNMB1, SCD5, CHRDL1, TRIP13, TRIM28, ELANE, ZNF652, CAVIN1, SEH1L, VPS35, TMA16

Decreased expression (250):
ATF3, IFI27, CD55, HSPA6, IRS2, EGR1, HSPA1A, KLF6, GPRC5A, MVP, XIC, MX1, OXA1L, SRPX, HMOX1, ZFP36, MXRA5, PELI1, EGR3, ASS1, GADD45A, LAMB3, TUBB2B, NR4A2, NVL,
BEX4, RGS16, TSPAN8, ECM1, EGR2, HSPA2, STK10, PODXL, PAPSS2, LUM, IFIT1, H2BC5, ABCA8, DNAJB1, CLIC5, GEM, PLIN2, SLC12A7, IFI44L, HSPB1, LPIN1, CDKN1A, PMAIP1, L1CAM, ANK2,
DDIT3, P4HA2, SERPINB2, KLK11, GBP2, THBS2, OAS1, BTG2, DNAJC12, LGALS3BP, SIK1, CXCL8, GULP1, PPP1R15A, DCN, SYNE3, LCP1, TRIB3, RFTN1, USP6NL, PEG10, DST, INAVA, IFI44, MKNK2,
MCL1, WARS1, LAMB1, BTG3, DNAJB2, CHAC1, NFIL3, SERTAD2, H2AC6, TFPI2, QPRT, TIPARP, MTUS1, CCN2, S100A7, SERPINF1, HOXB7, C14orf132, CYP4B1, TMEM176B, MCOLN1, PIEZO2, RRAGD, LAMP3, GNAS,
IER5, KLF4, MGLL, RGCC, FOSL2, JUNB, S100A14, APOD, ISG20, NR4A1, SLC1A1, SCNN1A, STMN2, LY96, MX2, ABHD4, MYO6, SERPINA5, NPC1, ISG15, HSPH1, EMP1, TCIM, PAEP, NCOR2,
TTC39A, GPX7, CLEC2B, LAMC2, DEFB1, GATA6, EFNA1, KLK10, SLC43A3, OPTN, DUSP5, WDR26, CRABP2, CCN3, PFKM, RPP38, KLHL24, SLC19A2, TNFRSF10B, IGF2BP3, NEFM, PER1, CAST, CTSA, NAMPT,
DNAJA1, YME1L1, CRISPLD2, SERPING1, YBX3, SEMA5A, HOXB6, TAGLN2, CLTB, TUBB2A, MIR22HG, AHNAK2, CFB, TNFAIP3, TPP1, IL6, HSPA5, DUSP2, RUNX3, RAB9A, PLAT, DSP, TYMP, BAZ2B, MAP1LC3B,
PSAP, CELF2, EIF5, SLC2A3, IRF7, DNAJB6, IFIT3, UBE2L6, ASAP2, NFKBIA, H2BC21, FRS2, ZNF195, CD27, SCG5, ATP1A1, FYN, CHGB, PRSS8, ZMYM2, TGFBR3, ADGRF5, WNK1, CXCL1, TXNRD1,
LAMA2, MAGEA12, JMJD6, SERPINA3, IL1R2, PBX3, MBL2, PLEKHM1, TNIP1, IL13RA2, CD93, RTN4, GSTP1, CALCA, JAK1, RET, KLF10, BST2, CALML5, SAT1, ALAS1, TFAP2C, GALC, GDF15, MOXD1,
IGF2R, EPB41L3, WDR37, TICAM1, PEG3, FNBP1, LGALS13, IER3, KCTD12, ABHD3, PERP, STAT6, LIF, BAZ2A, ANKRD28, SP110, SQSTM1, CMAHP, UCP2, ARHGAP12, RTP4, GLRX, ESRP1, ITSN2, HTR2B

Gene list: GNG11
guanine nucleotide binding protein (G protein), gamma 11. This gene is a member of the guanine nucleotide-binding protein (G protein) gamma family and encodes a lipid-anchored, cell membrane protein. As a member of the heterotrimeric G protein complex, this protein plays a role in this transmembrane signaling system. This protein is also subject to carboxyl-terminal processing. Decreased expression of this gene is associated with splenic marginal zone lymphomas. [provided by RefSeq, Jul 2008] (NCBI Entrez Gene Database, 2791)
Link: https://ncbi.nlm.nih.gov/gene/2791
